Organism: Homo sapiens
Source: Enrichr library LINCS L1000 Chem Pert
Set type: genes differentially expressed after treatment with a drug or compound
Resource: https://clue.io/

Up-regulated or higher (79):
- DNAJB4 (DnaJ heat shock protein family (Hsp40) member B4)
- JPT2 (Jupiter microtubule associated homolog 2)
- BMP10 (bone morphogenetic protein 10)
- PKLR (pyruvate kinase L/R)
- KIF5C (kinesin family member 5C)
- FBXO9 (F-box protein 9)
- GAPDH (glyceraldehyde-3-phosphate dehydrogenase)
- AMPH (amphiphysin)
- KLHL21 (kelch like family member 21)
- IPO9 (importin 9)
- CHD5 (chromodomain helicase DNA binding protein 5)
- EPAS1 (endothelial PAS domain protein 1)
- EHMT1 (euchromatic histone lysine methyltransferase 1)
- FLT1 (fms related receptor tyrosine kinase 1)
- RFX1 (regulatory factor X1)
- FUBP1 (far upstream element binding protein 1)
- FBLN2 (fibulin 2)
- CST8 (cystatin 8)
- HAGH (hydroxyacylglutathione hydrolase)
- GRN (granulin precursor)
- SPDL1 (spindle apparatus coiled-coil protein 1)
- CCR9 (C-C motif chemokine receptor 9)
- CAPN1 (calpain 1)
- BCAP29 (B cell receptor associated protein 29)
- CEP72 (centrosomal protein 72)
- EPOR (erythropoietin receptor)
- CACNG4 (calcium voltage-gated channel auxiliary subunit gamma 4)
- DNAH17 (dynein axonemal heavy chain 17)
- BIRC2 (baculoviral IAP repeat containing 2)
- RALGDS (ral guanine nucleotide dissociation stimulator)
- SLC22A1 (solute carrier family 22 member 1)
- ABCA5 (ATP binding cassette subfamily A member 5)
- NCK2 (NCK adaptor protein 2)
- HDC (histidine decarboxylase)
- ATRAID (all-trans retinoic acid induced differentiation factor)
- NALF2 (NALCN channel auxiliary factor 2)
- CCL5 (C-C motif chemokine ligand 5)
- MCM3 (minichromosome maintenance complex component 3)
- ITGA8 (integrin subunit alpha 8)
- DMWD (DM1 locus, WD repeat containing)
- RFPL2 (ret finger protein like 2)
- CYP51A1 (cytochrome P450 family 51 subfamily A member 1)
- TSKU (tsukushi, small leucine rich proteoglycan)
- DNTTIP2 (deoxynucleotidyltransferase terminal interacting protein 2)
- BCLAF1 (BCL2 associated transcription factor 1)
- TMCO1 (transmembrane and coiled-coil domains 1)
- GGCX (gamma-glutamyl carboxylase)
- AFF1 (ALF transcription elongation factor 1)
- LOC220594
- ERG (ETS transcription factor ERG)
- ITGB2 (integrin subunit beta 2)
- ERVMER34-1 (endogenous retrovirus group MER34 member 1, envelope)
- CACNG5 (calcium voltage-gated channel auxiliary subunit gamma 5)
- EFCAB11 (EF-hand calcium binding domain 11)
- DNAJC4 (DnaJ heat shock protein family (Hsp40) member C4)
- ANXA11 (annexin A11)
- CRIM1 (cysteine rich transmembrane BMP regulator 1)
- PIGH (phosphatidylinositol glycan anchor biosynthesis class H)
- CARMIL1 (capping protein regulator and myosin 1 linker 1)
- RGS2 (regulator of G protein signaling 2)
- EDA2R (ectodysplasin A2 receptor)
- EIF4B (eukaryotic translation initiation factor 4B)
- DNAI2 (dynein axonemal intermediate chain 2)
- C2 (complement C2)
- ASIC2 (acid sensing ion channel subunit 2)
- NPY (neuropeptide Y)
- PLXDC1 (plexin domain containing 1)
- CHCHD7 (coiled-coil-helix-coiled-coil-helix domain containing 7)
- RAP1GAP (RAP1 GTPase activating protein)
- CALM1 (calmodulin 1)
- IRS4 (insulin receptor substrate 4)
- RGS5 (regulator of G protein signaling 5)
- AAK1 (AP2 associated kinase 1)
- PLXNA1 (plexin A1)
- SIKE1 (suppressor of IKBKE 1)
- CREBL2 (cAMP responsive element binding protein like 2)
- ALMS1 (ALMS1 centrosome and basal body associated protein)
- SLC14A2 (solute carrier family 14 member 2)
- RPL18 (ribosomal protein L18)

Down-regulated or lower (31):
ADAMTS7 ATP8B2 BAZ2A BBS7 BMAL1 BTF3 CALU CCL22 CDC42BPA CEP164 COIL DDB2 DDX3X DSN1 DTL EIF3G ERLIN1 FOXG1 GLUL IFNA14 IFRD1 KAT7 KDM4A KHDRBS3 KLK8
LMX1B MAPKAPK2 MPP3 PRY TP53BP1 ZNF821

Gene set: CPC009 HA1E 6H-BRD-A16820783-10.0
